Lamins Organize Dimensional Periphery GSE89520 1
Mus musculus, Enrichr library RNAseq Automatic GEO Signatures Mouse

Study: GSE89520
Set type: genes differentially expressed between conditions of a GEO RNA-seq study

Up-regulated or higher (249):
1700019A02Rik, Abhd14a, AC132444.6, Actn3, Adamts1, Adamts7, Adcy7, Adh4, Aff3, Ahcyl, Aim2, Alox5ap, Ankrd48, Ano2, Ano7, Anxa8, Apoa2, Aqp7, Arrb1, Asb4, Atp10d, Atp1a2, BC067074, Bche, Bnipl,
Btn2a2, Ca2, Cbr3, Ccdc40, Ccnd1, Cd6, Cdc42ep3, Cdh3, Cdk6, Cdkn1a, Cdkn1c, Cdx2, Cfap53, Coch, Col2a1, Col9a1, Cpne8, Crisp1, Crispld1, Cthrc1, Cyct, Cygb, D2hgdh, D630039A03Rik, Ddx60,
Def8, Dipk2a, Dll1, Dnah11, Dock5, Dpysl3, Dusp26, Dynlt1b, Elovl4, Emb, Epha4, Erdr1x, Etl4, Eya1, Fam149a, Fkbp5, Foxp1, Fthl17b, Fthl17f, G430095P16Rik, Gbp2b, Ggct, Gja1, Glo1-ps, Gm10709,
Gm11868, Gm13456, Gm13841, Gm14292, Gm15091, Gm15127, Gm15459, GM15662, Gm17131, Gm2128, GM21750, GM21962, Gm26920, Gm28060, Gm2855, Gm3052, Gm3055, Gm42669, Gm42791, Gm45038, Gm4767, Gm7420, Gm7993, Gm8210, Gm8319,
Gm8730, Gm9625, Gpnmb, Gsap, H2af-ps2, H3c15, Hal, Hapln4, Hcrtr2, Hmga1b, Ier5l, Ifitm3, Igf2, Igf2bp3, Il1r2, Inpp5d, Irag2, Irak3, Itgb5, Klhdc4, Klhl26, Klhl9, Lars2, Lat, Ldhc,
Lef1, Lin28b, Lrrtm1, Ltb4r1, Luzp2, Mael, Map1b, Mettl23, Mfap3l, Mid1, Mid1ip1, Mindy4, Mmp2, Mpi, Mrc2, Mrps24, Ms4a6d, Mup18, Mup9, Mx1, Mycs, Myl9, Myo1f, Nav3, Ndrg2,
Ndufa12, Nkx3-1, Nle1, Nlrp4f, Nod1, Notch3, Nrsn1, Or9a2, Pagr1a, Palld, Pclaf, Pcna-ps2, Pde11a, Pgm2, Phactr3, Phlda2, Pla2g12a, Pla2g1b, Pla2g4a, Plac8, Pnpla8, Pou3f1, Ppp1r14c, Pramel41, Pramel7,
Prnp, Prom1, Prrg4, Prtg, Ptpru, Rasl11b, Rbfa, Rcbtb2, Reln, Rgcc, Rnf26rt, Rnps1-ps, Rpl34-ps1, Rprml, Rps2-ps10, Rps2-ps6, Rps3a2, Rps3a3, Sack1b, Scn4b, Sema3c, Sfrp2, Shc4, Skil, Slc35f4,
Slc38a4, Slc6a14, Slitrk5, Snhg11, Snrpf, Sorl1, Sos2, Sox4, Spink2, Spry2, Spta1, Stmn4, Stox2, Sulf1, Sval2, Tagap, Tcstv5a, Tdg, Tdgf1-ps1, Tenm4, Tgds, Tlr2, Tmem119, Tmem47, Tmem54,
Trim29, Tspear, Usp26, Vash2, Vcpkmt, Vmn2r57, Vwa2, Wipf3, Zan, Zfp1009, Zfp273, Zfp365, Zfp36l3, Zfp42, Zfp429, Zfp462, Zfp493, Zfp697, Zfp729a, Zfp738, Zfp874a, Zic2, Zic5, Zscan5b

Down-regulated or lower (250):
3830403N18Rik, 5730507C01Rik, AC152063.15, AC182748.3, Adamts9, Adgra2, Adora1, Ahcy, Amn, Ankrd1, Ankrd33b, Anxa9, Aqp8, Arhgap30, Arhgap6, Arhgef28, Arhgef38, B3gnt3, BC025446, Birc7, Bmp2, Bmp6, Bmper, Bst2, Caps2,
Ccl17, Ccn1, Cdh6, Cemip, Ces1f, Chn2, Chst15, Cited1, Clic6, Clu, Col27a1, Col4a1, Col4a2, Coxfa4l3, Cphx1, Crim1, Crocc2, Ctsh, Cubn, Cyb5r4, Cyp26a1, Cysltr2, Dab2, Ddx3y, Drp2,
Dram1, Efhc2, Eif2s3y, Eif3j1, Enpep, Ets1, Eva1a, F3, Fam151a, Fgf10, Fgfr3, Fgg, Filip1l, Flrt3, Flt1, Foxa2, Foxq1, Frmpd1, Fxyd3, Galnt6, Gata4, Gata6, Gc, Ggta1, Glipr1,
GM10040, Gm17177, Gm17782, GM20503, GM21897, Gm45105, GM45233, Gm5442, Gm6221, Gm6969, Gm7336, Gm7905, Gm8488, GM9864, Gpc6, Grin1, H1f0, H2-T3, H2-T5, H2-T7, H2ac20, H2bc11, H2bc14, H2bc3, H4c17,
H4c2, Habp2, Hao1, Hdc, Hkdc1, Hmga1, Hnf1b, Hnf4a, Hoxa10, Hs3st1, Hspb8, Irf4, Islr2, Itpr2, Kdelr3, Klb, Krt16, Krt23, Lama1, Lamb1, Lgals2, Lgmn, Limch1, Lmna, Lmnb1,
Lmnb2, Loxl2, Lpar3, Lrrc31, Manba, Mbnl1, Mcm8, Megf9, Mertk, Mitf, Mpzl2, Mrc1, Msl3, Muc13, Myof, Ndufa12-ps, Nedd9, Nherf2, Nherf4, Nlrp5-ps, Nlrx1, Nnmt, Noct, Nog, Nostrin,
Nrg1, Nt5e, Nxf7, Nxt2, Oit3, Ooep, Or2i1, P3h2, P4ha2, Parm1, Pclo, Pdgfra, Pdgfrb, Pepf, Pla2g12b, Plat, Plod2, Pnma5, Procr, Prss12, Prss35, Prxl2a, Pth1r, Ptk6, Ptprb,
Ptprm, Pxdc1, Qsox1, Rab11fip5, Retreg1, Rnaset2b, RP24-116C19.5, RP24-160I20.1, Rpl14-ps1, Rpl29, Rpl34, Rplp0, Rps3a1, Rps7, Rspo3, Rtl1, Runx1, Ryr2, S100a1, S100g, Septin1, Serpinb6b, Serpinb9b, Serpinf2, Serpinh1,
Sh2d4b, Siglecf, Slc13a5, Slc34a2, Slc38a6, Slc44a3, Slco2a1, Slco3a1, Sned1, Soat2, Sox17, Sox7, Sparc, Srgn, St3gal1, Tagap1, Tagln2, Me1, Tcf23, Tdg-ps, Tdg-ps2, Tex15, Tex21, Tfec, Tgfbr2,
Thbd, Tiam2, Tigd2, Tinagl1, Tmem144, Tmem265, Tmprss11f, Tmt1a, Tmx4, Trpm6, Ttr, Tuft1, Uba1y, Ubash3b, Ubd, Uty, Vnn1, Vwa7, Wscd2, Xlr5b, Ypel2, Zfp213, Zfp873, Zfp998, Zfy1
